Organism: Homo sapiens
Source: Harmonizome dataset Tahoe Therapeutics Tahoe 100M Perturbation Atlas
Set type: drug perturbation
Association: gene-drug perturbation associations by differential expression of gene following drug perturbation
Measurement: gene expression by RNA-seq

Increased expression (100):
PABPC1, HSP90AB1, GRAMD1B, ATP11A, TPM3, HNRNPA2B1, MDGA2, HIVEP2, ERRFI1, HSPA8, HNRNPA1, PRKCE, ATP1B3, EEF1A1, YBX3, PCBP2, IGF1R, EEF2, POLR2A, PDE4D, IMMP2L, SLC2A3, MCL1, EXT1, PTPRN2,
FMNL2, CSGALNACT1, SFPQ, ADAR, KPNA4, INTS6, RPS12, SIK3, AGAP1, MYH9, HERC4, RPS7, NFAT5, CMIP, PITPNC1, TRIO, KCNMA1, RPS3, PYGL, RUNX1, RAB7A, PDE10A, EEF1G, PPP6R3, SPTAN1,
MARCHF4, UBAP2L, DOCK1, DNAJC5, TLN1, GPHN, DST, KDM4B, KLF6, SNAP25, WNK1, MACF1, EXOC6B, CAMTA1, EXOC4, DNAJA1, ANO6, ZFAND3, NHS, CTTN, SND1, SPTBN1, MYL6, MGAT5, RPL5,
JMJD1C, PLEC, BRD2, KDM7A, SMYD3, WWOX, FLNA, SMAD3, R3HDM2, PUM1, DOCK5, PRELID2, SNRNP200, RPL13A, ZSWIM6, RPS2, RPL26, HOMER1, CTNNA1, THSD4, SHB, ZNF638, ELL2, PTK2, NCKAP1

Decreased expression (100):
- PTMA (prothymosin alpha)
- GAPDH (glyceraldehyde-3-phosphate dehydrogenase)
- HSPA5 (heat shock protein family A (Hsp70) member 5)
- HSP90B1 (heat shock protein 90 beta family member 1)
- VIM (vimentin)
- VCL (vinculin)
- TOP2A (DNA topoisomerase II alpha)
- TMSB10 (thymosin beta 10)
- CCT4 (chaperonin containing TCP1 subunit 4)
- RSF1 (remodeling and spacing factor 1)
- ITGB1 (integrin subunit beta 1)
- NCOA7 (nuclear receptor coactivator 7)
- PTPN12 (protein tyrosine phosphatase non-receptor type 12)
- GNAS (GNAS complex locus)
- H1-0 (H1.0 linker histone)
- KPNB1 (karyopherin subunit beta 1)
- CD2AP (CD2 associated protein)
- SMC4 (structural maintenance of chromosomes 4)
- CENPF (centromere protein F)
- TAS2R14 (taste 2 receptor member 14)
- WASF2 (WASP family member 2)
- RPS24 (ribosomal protein S24)
- TPM4 (tropomyosin 4)
- ATRX (ATRX chromatin remodeler)
- BBX (BBX high mobility group box domain containing)
- SLC25A36 (solute carrier family 25 member 36)
- ZFR (zinc finger RNA binding protein)
- ASH1L (ASH1 like histone lysine methyltransferase)
- CAPZA1 (capping actin protein of muscle Z-line subunit alpha 1)
- THOC2 (THO complex subunit 2)
- RBM25 (RNA binding motif protein 25)
- CAVIN1 (caveolae associated protein 1)
- DDX17 (DEAD-box helicase 17)
- BIRC6 (baculoviral IAP repeat containing 6)
- MARCKS (myristoylated alanine rich protein kinase C substrate)
- ARPC2 (actin related protein 2/3 complex subunit 2)
- RPLP1 (ribosomal protein lateral stalk subunit P1)
- SETX (senataxin)
- EIF5B (eukaryotic translation initiation factor 5B)
- ARFGEF2 (ARF guanine nucleotide exchange factor 2)
- RYR3 (ryanodine receptor 3)
- TPX2 (TPX2 microtubule nucleation factor)
- EIF1 (eukaryotic translation initiation factor 1)
- MKI67 (marker of proliferation Ki-67)
- PHLDB2 (pleckstrin homology like domain family B member 2)
- SRRM2 (serine/arginine repetitive matrix 2)
- SYNCRIP (synaptotagmin binding cytoplasmic RNA interacting protein)
- TXNRD1 (thioredoxin reductase 1)
- TMEM165 (transmembrane protein 165)
- TPI1 (triosephosphate isomerase 1)
- MIS18BP1 (MIS18 binding protein 1)
- ACTR2 (actin related protein 2)
- OSMR (oncostatin M receptor)
- FMN1 (formin 1)
- MDM2 (MDM2 proto-oncogene)
- MYL12B (myosin light chain 12B)
- PAFAH1B1 (platelet activating factor acetylhydrolase 1b regulatory subunit 1)
- ANP32E (acidic nuclear phosphoprotein 32 family member E)
- IMMT (inner membrane mitochondrial protein)
- KHDRBS1 (KH RNA binding domain containing, signal transduction associated 1)
- ARHGAP5 (Rho GTPase activating protein 5)
- CALM2 (calmodulin 2)
- EIF2AK1 (eukaryotic translation initiation factor 2 alpha kinase 1)
- SENP6 (SUMO specific peptidase 6)
- RSL1D1 (ribosomal L1 domain containing 1)
- DEK (DEK proto-oncogene)
- PNRC1 (proline rich nuclear receptor coactivator 1)
- LUC7L2 (LUC7 like 2, pre-mRNA splicing factor)
- MON2 (MON2 regulator of endosome-to-Golgi trafficking)
- LMAN1 (lectin, mannose binding 1)
- SGO2 (shugoshin 2)
- XPO1 (exportin 1)
- ACTR3 (actin related protein 3)
- CENPE (centromere protein E)
- PHIP (PHIP subunit of CUL4-Ring ligase complex)
- RPL34 (ribosomal protein L34)
- BZW1 (basic leucine zipper and W2 domains 1)
- GARS1 (glycyl-tRNA synthetase 1)
- LARS1 (leucyl-tRNA synthetase 1)
- UBE2K (ubiquitin conjugating enzyme E2 K)
- ZBTB20 (zinc finger and BTB domain containing 20)
- EGR1 (early growth response 1)
- CCNL1 (cyclin L1)
- YWHAB (tyrosine 3-monooxygenase/tryptophan 5-monooxygenase activation protein beta)
- CSE1L (chromosome segregation 1 like)
- S100A10 (S100 calcium binding protein A10)
- RBPJ (recombination signal binding protein for immunoglobulin kappa J region)
- RAB10 (RAB10, member RAS oncogene family)
- GOSR1 (golgi SNAP receptor complex member 1)
- ARL6IP1 (ARL6 interacting reticulophagy regulator 1)
- WWTR1 (WW domain containing transcription regulator 1)
- RBM39 (RNA binding motif protein 39)
- GART (phosphoribosylglycinamide formyltransferase, phosphoribosylglycinamide synthetase, phosphoribosylaminoimidazole synthetase)
- IER3 (immediate early response 3)
- MYL12A (myosin light chain 12A)
- NUCKS1 (nuclear casein kinase and cyclin dependent kinase substrate 1)
- SRP72 (signal recognition particle 72)
- UBB (ubiquitin B)
- ATP5F1B (ATP synthase F1 subunit beta)
- RAI1 (retinoic acid induced 1)

Gene set: Lapatinib ditosylate_NCI-H23
Lapatinib ditosylate perturbation in NCI-H23 cell line (Tahoe Therapeutics)
